Integrator Subunit 12 Synthesis GSE80386 3
Homo sapiens, Enrichr library RNAseq Automatic GEO Signatures Human

Study: GSE80386
Set type: genes differentially expressed between conditions of a GEO RNA-seq study

Up-regulated or higher (250):
ABAT, ABTB3, ACAP3, ACE2, ACKR3, AK4, ALDH9A1, ALDOC, ANKFY1, APOL1, ARHGEF40, ASB13, ASXL1, B2M, BMP1, BNIP3, BST2, C1orf21, C3, C8orf58, CBR1, CCND3, CD74, CDK14, CDK18,
CDK2, CDT1, CERCAM, CIMAP1C, CITED4, CKAP2, CNGB1, CNP, COL1A1, COL27A1, COL4A1, CSPG4, CTNNA3, DDX60, DNAJA1, DNMBP, DRC11, DRG1, DTX4, E2F8, EEF2K, EFNB2, EIF2AK2, ENC1, ENDOD1,
ENO1, EPHA1, EPSTI1, EXOC7, FAM13A, FAM222B, FAM234B, FANCA, FAT2, FBXL7, FER1L4, FGF11, FHIP2B, FHOD1, FURIN, GANC, GAS2L1, GBP1, GBP2, GBP3, GCNT1, GJA5, GSDMC, GYS1, H2BC21,
HAS3, HCFC1R1, HELZ2, HIF3A, HLA-B, HSPA1A, HSPA1B, HYAL3, IFI27, IFI44, IFI6, IFIT5, IFITM1, IFITM3, IKZF2, IL11RA, IL17RE, IL1R1, IL22RA1, IL36G, KANK1, KANK4, KCTD11, KDM4B, KEAP1,
KLHL3, KRT14, KYNU, LAP3, LBH, LEP, LGALS3BP, LGALS9, LPAR6, LTB4R, LTB4R2, LY6D, LY6E, MAF, MAML2, MAP3K1, MAPK3, MARCKSL1, MCM3, MEX3A, MFSD2A, MICAL3, MLXIP, MNMIP1, MOV10,
MX1, MXD4, MYD88, MYOM3, N4BP1, NBEAL2, NCSTN, NDST1, NEK6, NFATC4, NIPSNAP1, NLGN2, NR2F2, NREP, NSFL1C, NUAK2, OAS1, OAS2, OAS3, OBSL1, P3H3, PARP14, PARP9, PBX2, PDE7A,
PDK1, PFKP, PGAM1, PGK1, PI4KB, PIK3IP1, PIP4K2B, PLEKHA8P1, PLOD1, PLSCR1, PLXNA1, PLXNA4, POLR3A, PPARD, PPFIA4, PPP1R9B, PRICKLE2, PRKCQ, PRMT7, PSD4, PSMA6, PTGFRN, PTGS1, PTHLH, PTOV1,
RAB11FIP5, RAB31, RBP1, REC8, RFX5, RHOBTB2, RIGI, RIMKLB, RIN2, RNF114, RNF122, RNF144A, RNF38, RP11-61L23.2, RP11-686D22.7, RTKN, RTN4RL1, S1PR5, SAA1, SAMD9, SCARA3, SEC14L2, SEMA3F, SERPINE1, SETBP1,
SH3BP1, SH3TC2, SHFL, SKP2, SLC13A5, SLC16A2, SLC16A3, SLC27A3, SLC6A8, SLFN12, SMAD3, SNCG, SNX33, SP110, SP140L, SP6, SPARC, STAT1, STON2, SYDE1, TACSTD2, TARBP1, TATDN2, TBX1, TBXA2R,
TCAF2, TCF4, TGFBI, TGM2, TMEM109, TNFSF10, TP53I3, TRIM14, TRIM6, TRPC4AP, TTC22, TTC38, VAMP8, VDR, VGLL3, VWA1, WWTR1, XDH, ZBTB47, ZDHHC18, ZFP36L2, ZMYM3, ZNF107, ZNF581, ZNFX1

Down-regulated or lower (250):
HERPUD2, NIT1, KCMF1, CWC22, AGTPBP1, OSBPL6, LITAF, ERN1, ASB1, CHCHD10, ALPK1, PDZD8, ENOX2, R3HDM1, MTFR1, MCUR1, JAG1, SET, CLIC4, TMEM39A, BNIP2, GLB1L3, DNAJC21, RNF6, HS1BP3,
FBXO28, HEY1, ARHGAP26, FZD6, C11orf58, SEC61A1, UBXN2B, TJP1, WDR41, ATMIN, TACC1, NTN4, RAB3IP, CUL5, LRIF1, MTX3, ST6GALNAC3, CANX, SERP1, RNF13, ENOPH1, NELFE, STK39, RAB27A, TRUB2,
RIMOC1, TAF9, ZC3H15, HSPA13, BET1, RNF20, MIS12, RAB6A, EIF2B2, EMD, CDYL, TMEM184C, PRELID3B, MINDY3, KCTD9, CWC27, ZFR, PTPMT1, C17orf107, SH3BP4, EXOSC6, NCOA3, SNX17, CFAP263, ANAPC16,
EIF1B, PCNP, GADD45A, HSPA5, DNAJB9, CPEB4, MIA2, LRRFIP1, NR1D2, RAB3IL1, STAM, CMTM4, CA5B, RPS6KA3, ZNF664, ATP2B1, SPIRE1, AREG, PLPP5, TRMT10A, UPF3A, MSRA, MOSPD1, MAP1B, CDK2AP2,
SH3RF1, CLN8, SIGIRR, CEP70, KLF13, KIF5B, SNX24, IRS2, TNFRSF9, GOLPH3L, ARL2BP, HSPA9, INTS12, OSTC, EIF5A2, ARFGAP3, TXNDC5, ULBP1, GK, RHEB, EIF4H, NPAS2, HLCS, LARP1B, RSL24D1,
TMEM192, RGS3, RPRD2, STAM2, DTD1, CCSER2, TMEM167B, WBP4, ETF1, CGRRF1, DNAJC10, OSGIN2, ESRP1, PCDHAC1, GOLT1B, NBR2, RINL, PPIL4, NRBF2, PTX3, SYNE3, BRD4, EDA2R, CSNK2A1, RPLP0,
FICD, PCDHGB5, THAP5, JOSD1, SLAIN2, SEC11C, PCDHAC2, MFSD6, FLCN, ZC2HC1A, GFPT1, SCN9A, NDUFAF8, SLC35B1, STK26, HERPUD1, SLC38A1, NIBAN1, AP1AR, TBL1Y, UBLCP1, RAB5A, TNFRSF10B, PFDN1, SCFD1,
IGF2R, RWDD2A, SPX, GOLPH3, UFM1, TSLIG1, PABPC1L, LURAP1L, COA8, TCEA1, ALG2, KIF26B, SRP72, MARVELD2, MAP1LC3B, URI1, RP11-382A20.3, C8orf33, WDR5B, CYSTM1, SEC63, RP11-113D6.10, CPNE8, FAM204A, HIPK2,
RAD51C, PRR13, LRRC75A, SGTB, FAM27E3, TATDN1, AZIN1, TRIB1, LUC7L2, PIGA, PARVA, GMEB2, CBL, SLC33A1, CSGALNACT2, CLNS1A, GPCPD1, FYN, FHL2, PRKAA1, GHITM, MMGT1, MSC, EIF3I, LARS1,
LRRC59, FEZ2, DGKE, FAM107B, SELENOS, NKX2-8, BCL2, SSR1, WIPI1, COX7A2L, FOXA2, FUT3, TBC1D7, KRT18, PGM3, PIBF1, ELK1, LYSMD3, JMJD1C, POC1B, OGG1, ETV5, TSLP, PPP1R11, TAX1BP1
